LJP007 A549 24H-cabozantinib-10
Homo sapiens, Enrichr library LINCS L1000 Chem Pert

Set type: genes differentially expressed after treatment with a drug or compound
Resource: https://clue.io/

Up-regulated or higher (13):
ALDOC, BTG1, CCNG2, CDKN1A, CLU, DHCR7, FDFT1, IGFBP6, MSMO1, NEAT1, SCPEP1, TOX3, UCP2

Down-regulated or lower (6):
CILP DOCK4 LTF MUC16 NPY VRK2
